# REST KD MOUSE GSE28141 CREEDSID GENE 1331 DOWN

Organism: Mus musculus (genes given as human orthologs)
Source: ChEA3 benchmark signatures
Content: genes that go down after a single transcription factor is knocked out, knocked down or overexpressed (GEO study)

Genes (200):
ID4, SLC19A3, H2AC21, BMF, KMO, GSTT2, GDF15, THAP3, IFNA5, NCAPD2, ARSA, MID1, DNTT, SEPTIN9, CRYAB, LAT, H1-1, NINJ1, SLC22A4, ZXDA, CTSB, TIMP1, PRKRA, DCAF12L2, ADSS1,
SYNGR3, PITX1, NTN3, DOP1B, RXFP2, CRABP2, TFAP2E, H4C12, SPAG7, LPL, KCNH3, VAMP5, NDRG1, PLPP4, S100A13, MMEL1, SLC3A2, ACSS1, SELENBP1, TRHDE, VPS37D, CISD1, DLL1, H2BC15, STEAP1,
IL5RA, PTPRN2, SLCO4A1, PIF1, DLGAP1, CSPG5, HSD17B8, SPINK2, MARF1, IFI30, RAB11FIP4, H4C4, FAM162A, PMEL, TGM2, VAT1, HRC, KRTAP19-1, YBX2, TGDS, H3C1, NEU1, NR2C1, EMP3, PM20D2,
SRRM1, TNFRSF12A, RRAS, EFHD1, RPS6KA4, PTGDS, FAM25C, ISLR2, CLDN2, C2, GCM2, ECI2, KRT10, SERPINH1, TLE5, FGF8, PCOLCE, BCAT2, RAB3IL1, ST8SIA2, POLK, SCN4B, SNORA65, GADD45G, CAMK2N1,
ADAMTSL4, GATA2, NEUROG3, CRB3, TRIB2, LAG3, CCDC33, IDH2, HYAL1, IER3, COPZ2, SIGLEC1, SLC43A3, DCLK2, GNG13, FOXB2, ATP1B2, RAB3A, WDR47, ZMYND10, H2BC9, HOOK2, DDIT3, H3C6, ALDOC,
TMEM91, JARID2, TAGLN3, PPP1R1A, CPT1C, PPARGC1B, DPM3, ABHD14B, RFX7, TRPV3, IGFBP4, TMIE, MSMO1, EZH1, CDKN1C, NUPR1, SYNGR1, CAMKV, CLIC1, PIK3IP1, IRF8, NXPH4, FGF4, GFRA2, KLK13,
TGM1, KRT8, EPS8L3, SCX, TIA1, LALBA, IGSF9B, RGCC, LAP3, P4HA1, PRDM10, LETM2, DKK1, MC4R, PRPH, ABCG4, DPP7, H2BC7, ARC, PLTP, H3C4, INHBC, GADD45B, KCNT1, CAMKK1,
OSR1, POU3F1, CORT, PTMS, DDIT4, CAP2, SV2A, TRAPPC8, CCDC121, ISG20, ST8SIA6, HIF1A, PRND, GASK1B, PHOX2A, LRG1, APOBEC1, MOAP1, TIMP2, ASCL2, TAT, NMT2, ADCY5, RASL10A, QPRT
